Gene set: LJP005 MCF10A 24H-GSK-1059615-10
Species: Homo sapiens
Database: Enrichr library LINCS L1000 Chem Pert
Set type: genes differentially expressed after treatment with a drug or compound
Resource: https://clue.io/

Up-regulated or higher (120):
PAN2 DIAPH2 BNIP3L VCAN KDM3A NINL CD2 NOX4 PAX8 GPNMB FRY AKAP9 GATA3 AQP1 SOX4 FCER1G MAOA NEAT1 MST1 CITED2 CES1 RASGRP1 HMOX1 RNASE4 GHR
SLC7A7 HILPDA GLUL RETREG1 GPX3 NOTCH3 CA12 IRF9 SELENOP GAA ELMO1 LBH MAN1A1 IDS SLC2A10 F13A1 FYN TPP1 FMO3 BBS1 FHL1 HLA-DPA1 NMRK1 NUPR1 CRYAB
EFHC1 DEPP1 IGFBP5 MEF2A CCL5 LXN MGP SOD2 PNRC1 SULF1 PLBD1 SAT1 RCBTB2 ASPN HDAC6 TXNIP TRAC HLA-E FCGBP PLPP3 TSC22D3 ERBB4 CALCOCO1 EFEMP2 PIK3IP1
KLF9 PTN HBP1 MXRA5 ADH1B FOXO4 FAM13A GRB10 STC1 MAFB FAM117A BPGM SULT1A1 CD163 TRIM22 COL18A1 CBLB BCL6 CXCR4 DKK3 PLCB1 ADA2 YPEL5 TMT1A WIPI1
CD36 CDK19 BTG1 LRP1 TLE2 ZNF91 CCNG2 C14orf132 SYNE2 MS4A6A CLU NAV2 KLHL24 DST AKAP13 ACKR3 NBPF10 HECA MXI1 TNS1

Down-regulated or lower (105):
- ACTB (actin beta)
- ACTN1 (actinin alpha 1)
- ALDH1A3 (aldehyde dehydrogenase 1 family member A3)
- ANXA3 (annexin A3)
- ARPP19 (cAMP regulated phosphoprotein 19)
- BAG2 (BAG cochaperone 2)
- BLMH (bleomycin hydrolase)
- BOP1 (BOP1 ribosomal biogenesis factor)
- C1QBP (complement C1q binding protein)
- CACYBP (calcyclin binding protein)
- CCND1 (cyclin D1)
- CCT2 (chaperonin containing TCP1 subunit 2)
- CCT3 (chaperonin containing TCP1 subunit 3)
- CCT5 (chaperonin containing TCP1 subunit 5)
- CCT7 (chaperonin containing TCP1 subunit 7)
- CD320 (CD320 molecule)
- CDC25A (cell division cycle 25A)
- CDCA4 (cell division cycle associated 4)
- CDK4 (cyclin dependent kinase 4)
- CSE1L (chromosome segregation 1 like)
- DDX21 (DExD-box helicase 21)
- DKC1 (dyskerin pseudouridine synthase 1)
- DNAJA1 (DnaJ heat shock protein family (Hsp40) member A1)
- EMG1 (EMG1 N1-specific pseudouridine methyltransferase)
- ENO1 (enolase 1)
- EPHA2 (EPH receptor A2)
- FABP5 (fatty acid binding protein 5)
- FERMT1 (FERM domain containing kindlin 1)
- FOSL1 (FOS like 1, AP-1 transcription factor subunit)
- FSCN1 (fascin actin-bundling protein 1)
- G3BP1 (G3BP stress granule assembly factor 1)
- GART (phosphoribosylglycinamide formyltransferase, phosphoribosylglycinamide synthetase, phosphoribosylaminoimidazole synthetase)
- GLS (glutaminase)
- GPRC5A (G protein-coupled receptor class C group 5 member A)
- HPRT1 (hypoxanthine phosphoribosyltransferase 1)
- HSP90AA1 (heat shock protein 90 alpha family class A member 1)
- HSPA1A (heat shock protein family A (Hsp70) member 1A)
- HSPA8 (heat shock protein family A (Hsp70) member 8)
- HSPD1 (heat shock protein family D (Hsp60) member 1)
- HSPE1 (heat shock protein family E (Hsp10) member 1)
- HSPH1 (heat shock protein family H (Hsp110) member 1)
- IFRD2 (interferon related developmental regulator 2)
- JPT1 (Jupiter microtubule associated homolog 1)
- KRT14 (keratin 14)
- KRT17 (keratin 17)
- KRT5 (keratin 5)
- KRT6A (keratin 6A)
- KRT6B (keratin 6B)
- KRT81 (keratin 81)
- LBR (lamin B receptor)
- MAPKAPK3 (MAPK activated protein kinase 3)
- MCM4 (minichromosome maintenance complex component 4)
- ME2 (malic enzyme 2)
- MRPL12 (mitochondrial ribosomal protein L12)
- MRTO4 (MRT4 homolog, ribosome maturation factor)
- MYBPC1 (myosin binding protein C1)
- MYCBP (MYC binding protein)
- NEFH (neurofilament heavy chain)
- NME1 (NME/NM23 nucleoside diphosphate kinase 1)
- NOLC1 (nucleolar and coiled-body phosphoprotein 1)
- NOP16 (NOP16 nucleolar protein)
- NOP56 (NOP56 ribonucleoprotein)
- NPM1 (nucleophosmin 1)
- NPM3 (nucleophosmin/nucleoplasmin 3)
- OAT (ornithine aminotransferase)
- ODC1 (ornithine decarboxylase 1)
- PAICS (phosphoribosylaminoimidazole carboxylase and phosphoribosylaminoimidazolesuccinocarboxamide synthase)
- PCNA (proliferating cell nuclear antigen)
- PHB1 (prohibitin 1)
- PHLDA1 (pleckstrin homology like domain family A member 1)
- PHLDA2 (pleckstrin homology like domain family A member 2)
- PNP (purine nucleoside phosphorylase)
- POLE2 (DNA polymerase epsilon 2, accessory subunit)
- PPIF (peptidylprolyl isomerase F)
- PRSS3 (serine protease 3)
- PSMA7 (proteasome 20S subunit alpha 7)
- PSMG1 (proteasome assembly chaperone 1)
- QDPR (quinoid dihydropteridine reductase)
- RANBP1 (RAN binding protein 1)
- S100A2 (S100 calcium binding protein A2)
- S100A7 (S100 calcium binding protein A7)
- S100P (S100 calcium binding protein P)
- SCARB1 (scavenger receptor class B member 1)
- SDC1 (syndecan 1)
- SEH1L (SEH1 like nucleoporin)
- SERPINB5 (serpin family B member 5)
- SFN (stratifin)
- SKIC8 (SKI8 subunit of superkiller complex)
- SLC16A3 (solute carrier family 16 member 3)
- SLC20A1 (solute carrier family 20 member 1)
- SLC25A32 (solute carrier family 25 member 32)
- SLIRP (SRA stem-loop interacting RNA binding protein)
- SLPI (secretory leukocyte peptidase inhibitor)
- SNRPB (small nuclear ribonucleoprotein polypeptides B and B1)
- SRM (spermidine synthase)
- SRSF2 (serine and arginine rich splicing factor 2)
- SRSF7 (serine and arginine rich splicing factor 7)
- STEAP1 (STEAP family member 1)
- STOML2 (stomatin like 2)
- TFRC (transferrin receptor)
- TGFBI (transforming growth factor beta induced)
- TIMM23 (translocase of inner mitochondrial membrane 23)
- TNC (tenascin C)
- TUBA4A (tubulin alpha 4a)
- TUBB6 (tubulin beta 6 class V)
